Organism: Homo sapiens
Source: CM4AI KOLF21J CRISPRi Gene Perturbation Atlas, Harmonizome

Up-regulated genes (195):
PSMA8, ACTA1, GOLGA6L4, SPI1, URAD, SLC9C2, GJA10, ADGB, BATF, APOL6, SERPINE3, AIFM3, VSX2, CFAP119, LY96, PCDHGB3, FARP1, MID2, ENTPD5, RSPH10B, NPIPA8, SLC28A3, AGTR1, GABRA6, CFAP45,
OR52K1, OR2L2, EMSY, EVPL, TRPM8, TRIM16, HCAR1, SPMAP1, MPP3, SLC22A5, FAM120B, MEIOSIN, SLC17A3, FNDC8, GPR149, HORMAD1, DNAH8, SERPIND1, TNIP3, RAD21L1, PSAPL1, CXCR5, CIMAP2, P2RY2, CD226,
IZUMO4, STK36, TTLL10, GYS2, SLC26A8, GNGT2, ACKR2, MESP1, LST1, ACTL6B, OASL, APOBEC3G, AZGP1, C6orf58, ADCY4, AMPD1, CFAP126, ORM2, FAM181B, DLX4, SBSPON, DMRTC1, DNAAF19, TFPI, MICAL2,
TLE7, ANXA10, LNPK, IL2RB, RASSF6, LMOD2, CKS2, CYBB, LRRC45, XKRX, TMCO2, C11orf87, TOMM20L, CSAG3, RNF148, SLCO2B1, OR10G8, EPHA5, DNASE1L2, PTPRD, DUSP8, PXT1, SLC46A2, CARD18, HAPSTR2,
ATAT1, CYP7A1, SRP72, SULT6B1, CTXND1, PRIMPOL, ITIH4, RIMBP2, PRR35, FOXP3, R3HDML, CBLN3, NCR3, IL37, OR8A1, TTF2, CA1, ERVV-2, GUCY2F, ZNF83, RTL5, CD1C, MKX, CD83, RAD23B,
DMAC1, SULT1A4, SMTNL1, SERPINB4, UPK3BL2, WDR55, HUS1B, OR52H1, CLCA2, CD79A, SBSN, THBD, KLRC3, EMILIN1, CD3E, IZUMO3, FNDC9, ABCA8, GABRB1, OR52E4, ADAM18, SAG, TTR, SLC13A3, ARL13A,
NOX3, FAM156A, CXCL16, XKR3, LASP1NB, NMBR, ZNF99, CALR3, KLK3, MRPL53, NR1I2, CISH, CTF1, RGR, ALOX15B, ZCCHC18, SLC46A3, PTS, AQP7, CDC42EP1, ITGB2, SYNGR4, ITGB7, ACY3, IDUA,
S100G, GABRA4, SLC11A1, TMPRSS12, LOC112694756, IFNE, RALGDS, TMEM217, LOC124902436, PARP11, PPP1R3A, TTLL8, CDYL2, PARP16, MEF2D, CDCA4, GREP1, PRRG2, IL16, CD53

Silenced gene: NPIPA7
